CPC016 SKB 24H-brefeldin a-10.0
Homo sapiens, Enrichr library LINCS L1000 Chem Pert

Set type: genes differentially expressed after treatment with a drug or compound
Resource: https://clue.io/

Up-regulated or higher (126):
ABCC1, ABHD2, ABHD4, ABO, ABRAXAS2, ACTN2, ADCY2, ADD3, ADI1, AGL, AKR1C2, ALDH7A1, ALG8, ALMS1, ASRGL1, ATP2C1, BEX4, BHMT2, BMAL1, BRAP, BUB1, C3orf36, C5, C6orf62, CA5A,
CALM1, CASP1, CBLL1, CCL25, CCP110, CCT6A, CDK5R1, CELSR3, CHEK1, CHEK2, CNPPD1, COBLL1, CPED1, CROCC, CTRB2, CYB5A, DAG1, DCLK2, DDX24, DENND2D, DHX32, DHX8, DLG1, DNAJB1, DNMT3L,
DTX3, EIF3A, ELAC2, ENTPD1, EP300, EPN2, EZH1, FAM184A, FBN1, FCGR2A, FSCN1, FUS, GABBR2, GADD45A, GDI2, GGA2, GLUL, GNAQ, GNAS, GNL3L, GRTP1, GTF3C1, HK1, HPRT1, HS2ST1,
IFNA2, ITCH, ITGA10, ITGA7, ITGA8, KLHL21, KRT4, MBOAT7, MPC2, MRPL19, MRPS2, NFX1, NOP14, OXA1L, PAPPA2, PCK2, PLXDC1, PLXNA1, PODXL, POLE2, POLR3F, PPP2R5D, RFPL2, RFX1, RGS5,
RHOV, RNASEH2A, RPL18, RPL31, RPS6, RTN2, SIKE1, SLC22A1, SLC25A14, SLC25A46, SLC29A1, SLC30A10, SLC38A6, SLC38A7, SLC3A2, SPEN, SPN, SPPL2B, SQLE, SRC, SRPK3, SSTR3, ST3GAL5, URI1, VEGFA,
VEGFD

Down-regulated or lower (183):
ABCC8, ABI2, ACAA2, ACO2, ADAM17, ADAM28, ADAP2, ADARB1, ADGRB3, AFF1, AK2, AKIRIN2-AS1, AKR1A1, AKT1, ALDH1A3, ALG12, ALPL, AMACR, ARHGEF10, ARHGEF16, ARID3B, ASAP2, ASAP3, ATAD2, ATG3,
ATP8B2, ATP9A, ATRAID, ATXN2L, AURKA, BABAM2, BCLAF1, BHLHE40, BLCAP, BORA, BTD, C2, CA4, CACNB1, CALY, CAPNS1, CAV1, CCDC30, CCL17, CCL5, CCL8, CD52, CD7, CDC16, CDC20,
CDH10, CDKN1C, CDKN2D, CEMIP2, CENPC, CEP72, CEP85, CEP97, CFLAR, CHD7, CHD8, CHIC2, CHL1, CHRNA4, CIAPIN1, CITED2, CLN3, CLN8, CLOCK, CNOT8, CNPY4, COIL, COL10A1, COL11A1, COL19A1,
COL4A3, COPE, COPZ1, COPZ2, CPNE6, CRYZ, CTSE, CYP2A6, DDX31, DENND1C, DTX2, DUSP22, EHMT1, EIF4E, EML3, ETAA1, F7, FDFT1, FERMT2, FNDC4, FOSL1, FOXD2, FTSJ1, GABPB1, GAPDH,
GFPT1, GGPS1, GJB3, GM2A, GNAT1, GRIN2D, GRM1, GSTM1, GTF3C2, GULP1, H2BC8, H4C4, HAGH, HBB, HDAC6, HDGFL3, HLA-DMA, HRH1, HS6ST1, HTR5A, ICA1, IDH1, IDH2, IER3IP1, IFNW1,
IFT81, IKBKB, IKBKE, IL22RA1, IL27RA, ITGBL1, ITIH3, ITPR1, JMJD7, KAT2B, KIFBP, KNL1, LAMP5, LINC00574, LINC01565, MACF1, MAP2K4, MAPK13, MEAK7, MEST, MFNG, MUC1, NAXD, NCKAP1, NOSIP,
NPHP4, NPHS1, NPHS2, NPR1, NUP133, NUP62, PCCB, PIGB, PLK1, POP4, PPAN, PPFIA1, PRPF18, PUF60, RAD51B, RALB, RBM6, RMI1, RNMT, SATB1, SHC1, SLC5A6, SMNDC1, TCERG1, TCF12,
TDRD3, TESK1, TMED10, TP53BP2, ULK2, VPS26C, XBP1, YKT6
